# CPC019 MCF7 24H-BRD-K23582869-10.0

Organism: Homo sapiens
Source: Enrichr library LINCS L1000 Chem Pert
Set type: genes differentially expressed after treatment with a drug or compound
Resource: https://clue.io/

Up-regulated or higher (26):
- ALPG (alkaline phosphatase, germ cell)
- ID4 (inhibitor of DNA binding 4)
- NPR2 (natriuretic peptide receptor 2)
- CASKIN2 (CASK interacting protein 2)
- MARS1 (methionyl-tRNA synthetase 1)
- DTL (denticleless E3 ubiquitin protein ligase adapter)
- PTK2B (protein tyrosine kinase 2 beta)
- CD163 (CD163 molecule)
- CDC20 (cell division cycle 20)
- PLS1 (plastin 1)
- LEPR (leptin receptor)
- ERVMER34-1 (endogenous retrovirus group MER34 member 1, envelope)
- ADSL (adenylosuccinate lyase)
- DTNA (dystrobrevin alpha)
- CCDC144A (coiled-coil domain containing 144A)
- NR0B2 (nuclear receptor subfamily 0 group B member 2)
- DUSP22 (dual specificity phosphatase 22)
- HAVCR1 (hepatitis A virus cellular receptor 1)
- GTPBP8 (GTP binding protein 8)
- BRD3OS (BRD3 opposite strand)
- LSM14A (LSM14A mRNA processing body assembly factor)
- ATP6V0A1 (ATPase H+ transporting V0 subunit a1)
- FERMT2 (FERM domain containing kindlin 2)
- APMAP (adipocyte plasma membrane associated protein)
- ADH5 (alcohol dehydrogenase 5 (class III), chi polypeptide)
- GHR (growth hormone receptor)

Down-regulated or lower (11):
CD7, DUSP4, BAD, MAP3K4, CYP3A43, PTMA, CENPS, DAXX, UBE2L6, PTPRK, TFDP1
